# GPR55 knockdown 96h HT29

Organism: Homo sapiens
Source: Enrichr library L1000 Kinase and GPCR Perturbations
Set type: genes differentially expressed after knockdown, knockout, mutation or overexpression of the named gene
Resource: https://clue.io/

Up-regulated or higher (300):
AACS ABCC5 ABHD18 ABTB2 ACADL ACSM1 ACTG1 ADAM20 ADAM5 ADARB2 ADD1 ADRB1 ADRB2 ANKRD7 APOM APPBP2 ARHGEF10 ASPSCR1 ATG3 ATOX1 ATP5MC2 ATXN7L1 AVEN AZIN1 B3GAT3
BICD2 BIRC2 BIRC3 BORCS6 BRD3 BRSK2 BRWD1 BUD31 C16orf95 C2CD2 CABIN1 CALCB CALCRL CAMKMT CAPN1 CAPRIN2 CATSPERB CCDC57 CCDC92 CDK17 CDS1 CEP164 CFAP44 CHRDL1 CHRNE
CKAP5 CLEC3B CLTC CMKLR2 CNOT8 COLGALT2 COPS5 CPLANE2 CPLX2 CRIPT CT62 CXCL5 CYP2R1 CYP7A1 DBF4 DDX5 DDX51 DNAJB1 DNAJC16 DNASE1L2 DOCK6 DOHH DONSON DPY19L1P1 DRICH1
DTNB DTWD1 DUSP14 DZIP3 EEF1AKMT2 EGOT EGR4 EIF4EBP1 EIF6 ELK1 ELOVL2 ERCC2 ERF ERO1A F3 FAM107A FAM224A FAM53B FBXL5 FBXO22 FBXW11 FEN1 FIP1L1 FMNL1 FOXC1
FOXN1 FUBP1 FUS FZD5 GATA3 GDF5 GLB1 GLUD1 GPATCH3 GRIA1 GRIK1 GRP GTF3C4 GUK1 GYPE H2BC4 HARS2 HCG4 HDAC2 HECTD4 HK2 HLA-C HLF HMGXB4 HNRNPA0
HOXA4 HOXA6 HTR1A HYAL4 ICAM4 IFNA1 IGH IGLV1-40 IGSF1 IKZF5 INCENP INTS7 IRS4 ITFG1 KAZALD1 KCNC3 KCNH2 KIAA0586 KIF1C KLF6 KPNA1 LAG3 LAMA5 LFNG LILRA3
LIMS2 LIPG LRP10 LRP12 LRP8 LSM5 LUC7L3 LY9 LZTS1 MAP1LC3C MAPKAPK2 MEGF8 METRN METTL8 MLC1 MMP25 MNAT1 MRGBP MRPS18C MRPS35 MYO7A N4BP3 NAA80 NAT10 NDUFA3
NDUFAF5 NIP7 NLRX1 NOL12 NOP14-AS1 NOX3 NRF1 ODAD2 OR7A17 OSTM1 P4HA1 P4HA2 PAICS PAPOLA PDCD1 PEX16 PIK3R4 PKD2L2 PKNOX1 PLA2G5 PLCG2 PML PNN PNPLA3 POLR2L
POU6F1 PPIE PPP1R3D PPP2R5B PRDM1 PRKAB2 PRKD1 PRKDC PRSS3 PTPN6 PWP1 QSER1 RAB31 RABIF RAG1 RELB RHOA RNF40 RPL23AP53 RPL7 RPS26 RTEL1 SCN7A SEC24D SEC61B
SERPINB4 SETD4 SLC19A1 SLC25A44 SLC26A1 SLC27A5 SLC6A2 SLC6A4 SLC9A7 SLPI SMARCA4 SNHG20 SNX29P2 SPATA6 SPTBN1 SPTLC2 SRSF3 ST3GAL5 STAMBP STK32B SUPT16H SUZ12P1 SYT2 TAF1A TAS2R14
TDP1 TEX28 TFE3 TGM2 TIAM1 TJP1 TM4SF5 TMEM50A TMLHE TMPRSS11D TNFRSF9 TNNT2 TOPORS TOR1AIP1 TPRA1 TRBC2 TREH TRGV5 TRIO TRIT1 TRMT112 TSPAN1 TTC3 UBR4 UPK3B
USP24 UTP18 VCX2 VN1R1 VPS4A VSTM4 WNT8B XCR1 YAF2 YARS1 YIPF1 ZBED4 ZC3H15 ZCCHC14 ZDHHC3 ZER1 ZFTRAF1 ZMAT4 ZNF227 ZNF428 ZNF493 ZNF614 ZNF667 ZNF711 ZSCAN32

Down-regulated or lower (300):
ABCC1, ADTRP, AFDN, AGGF1, AGO1, ALAS2, ALOX12P2, ALOX5, ALX3, ANGPTL8, ANKFY1, ANXA11, ANXA5, ARHGDIA, ARHGEF15, ARMCX4, ARPIN, ASPM, ATG12, ATP5PO, ATRAID, AVPR1A, BAGE, BCAM, BICD1,
BLCAP, BTBD2, BTN2A3P, BTRC, C19orf53, CACNA1H, CACNG1, CAPN6, CBFA2T2, CBX2, CCDC170, CCDC33, CCN1, CCNT2, CD2AP, CD300C, CD4, CD68, CHAT, CLDN17, CLN6, CLSTN1, CLSTN3, CNGB3, CNTNAP2,
COL4A1, COL7A1, COLEC10, COX7A2L, CPA3, CREB1, CRHR1, CROCCP3, CRX, CRYBB1, CSTF2, CUL3, CUL5, CUL7, CYB561, CYFIP1, DAGLA, DARS1, DDX21, DES, DHDDS, DLG3, DOK5, DPEP2, DSCC1,
DUSP21, ECE1, ECHDC3, EFCAB14, EIF1, EIPR1, EPHB2, ERC2, FAM32A, FAM8A1, FASTK, FBXL18, FBXO21, FCER1G, FDX1, FETUB, FEZF2, FGF8, FKBP8, FLJ11710, FLJ42627, FN1, FSTL4, FTL, FZR1,
GAB1, GABARAPL3, GDI1, GHRHR, GIPR, GLB1L, GLRA2, GLS2, GNAT1, GNG3, GPR27, GPR3, GPR31, GPR63, GPX7, GREM2, GRK3, GSTCD, GSTT2, H1-1, H2BC15, H2BC21, HADH, HCG9, HDGFL3,
HFE, HHLA1, HMGB3P1, HOOK2, HOXB8, HTR1D, IAPP, ICAM5, IFNA14, IFNAR1, IFNGR1, IQSEC2, ITGB5, KCNC1, KCNC4, KCNE2, KIAA0509, KIAA0930, KIF3C, KIR2DL1, KIR2DL3, KLHL23, LBR, LILRP2, LIN28A,
LOC100131825, LOC100272228, LOC389906, LOC440792, LOC647070, LYPLA2P1, MAG, MAP2K7, MAPK11, MDFIC, MEAK7, MEP1B, MLH1, MLN, MOCS1, MOGAT2, MPL, MPPED1, MRM1, MRNIP, MSL3, MTMR9, MTOR, MTUS1, MYCBP2,
MYH11, MYO19, MYO1A, MYO3A, MYOZ1, MZT2A, NAT1, NBR2, NCR1, NFRKB, NHLH2, NIT1, NKX2-5, NLK, NLRP2, NPY4R, NR2F2, NSL1, NYNRIN, OMP, OPRD1, OR10H2, OR1F1, OR2F1, PACS1,
PCDHA2, PDE6A, PGRMC2, PHTF2, PITX3, PKD1P1, POU4F3, POU5F1B, PPIL6, PRIM2, PRKCG, PRPSAP2, PRR34, PSG9, PSMC1, PTCD2, PTPRO, QKI, RAD54B, RAN, RAPGEF1, RASA3, RASSF9, RBPJL, REEP2,
RFX1, RGS6, RHPN1-AS1, RNF130, RNF17, RPL15, RPL27, RPRD1A, RPS24, RRAGD, RSPH6A, RTL8C, RWDD2A, SETBP1, SGF29, SH3GLB1, SHMT1, SHPK, SIGLEC9, SIRT4, SLC10A1, SLC5A7, SLC6A3, SLCO1B1, SMPDL3B,
SNCG, SNTB2, SOX18, SOX2, SPATA31C2, SPIN2A, SRGAP2, ST14, ST6GALNAC2, STUM, SYNPO, TAF6L, TAL1, TANK, TAS2R13, TBC1D22B, TECPR2, TFAP4, TFEC, TGFA, TMEM127, TMEM143, TMEM184C, TMEM59L, TPT1,
TRPA1, TSPYL2, UBE2D1, UBXN4, UEVLD, UNC13A, UNC5B, USB1, USP49, VAC14, VEGFC, VPS16, VWA7, WASHC5, WDR45B, WNT11, XRCC3, ZCCHC10, ZNF133, ZNF273, ZNF287, ZNF3, ZNF395, ZNF44, ZNF813
